Organism: Homo sapiens
Source: Harmonizome dataset NIBR DRUG-seq U2OS MoA Box Gene Expression Profiles
Set type: drug perturbation
Association: gene-drug perturbation associations by differential expression of gene following drug perturbation
Measurement: gene expression by RNA-seq

Increased expression (52):
EIF4EBP1, DDIT4, PHGDH, RPS11, ATF4, SERPINH1, SLC1A5, TXNRD1, ECI1, FGF21, PCK2, SLC3A2, CHAC1, PYCR1, NQO1, CST3, GPT2, BLVRB, TRIB3, PSPH, SPRR2D, FTL, FKBP9, SUN3, FTH1,
RPS18, RPL18A, SNAPC1, TNNI3, SHMT2, UBL4A, RPL8, MRPL13, UPP1, RPS17, SHC1, TRIM16, ASS1, RPS16, PPDPF, JDP2, MTHFD2, FAU, SLC48A1, CEBPB, NUPR1, RPL28, CCND2, TIMP1, C12orf57,
RPS29, EEF1D

Decreased expression (31):
- ID3 (inhibitor of DNA binding 3)
- JPT1 (Jupiter microtubule associated homolog 1)
- RCAN3 (regulator of calcineurin 3)
- EDN2 (endothelin 2)
- CLSPN (claspin)
- KHDC1 (KH domain containing 1)
- CDA (cytidine deaminase)
- SF3A2 (splicing factor 3a subunit 2)
- SDF2L1 (stromal cell derived factor 2 like 1)
- COMMD3-BMI1 (COMMD3-BMI1 readthrough)
- MAGED1 (MAGE family member D1)
- LGMN (legumain)
- P4HA2 (prolyl 4-hydroxylase subunit alpha 2)
- BNC2 (basonuclin zinc finger protein 2)
- WASL (WASP like actin nucleation promoting factor)
- CNN3 (calponin 3)
- KRT75 (keratin 75)
- NEDD9 (neural precursor cell expressed, developmentally down-regulated 9)
- HMGCS1 (3-hydroxy-3-methylglutaryl-CoA synthase 1)
- VCL (vinculin)
- TPI1 (triosephosphate isomerase 1)
- DHRS2 (dehydrogenase/reductase 2)
- RABL3 (RAB, member of RAS oncogene family like 3)
- PGK1 (phosphoglycerate kinase 1)
- ZMPSTE24 (zinc metallopeptidase STE24)
- SPTB (spectrin beta, erythrocytic)
- GSN (gelsolin)
- WNT5B (Wnt family member 5B)
- CNFN (cornifelin)
- MSANTD4 (Myb/SANT DNA binding domain containing 4 with coiled-coils)
- S100A2 (S100 calcium binding protein A2)

Gene list: CA-48-CT20_1uM
Dose=1uM (Novartis)
